Organism: Homo sapiens
Source: Enrichr library LINCS L1000 Chem Pert
Set type: genes differentially expressed after treatment with a drug or compound
Resource: https://clue.io/

Up-regulated or higher (86):
KCNJ1, IL16, CLOCK, SKIC2, TAF4, INVS, NPAS2, PPP1R12B, HLA-DRA, HEMK1, SLC35A1, LGI1, AKAP1, ATP2B2, CDC14B, RNF34, KIF1B, ITGB4, ACAA2, ATP2B1, FGFR4, ASB4, CLDN18, NPHP4, TRIM13,
RASA1, ARMH3, LHCGR, APMAP, BCAP29, CYTH1, PCM1, APBA1, NVL, CERS4, ADGRG1, DNAJA2, FBXO21, DDB2, IL17RC, FAH, OTUB1, CACTIN, GRM5, MFNG, NFIB, MYCBP2, LAP3, BTBD2, KYAT3,
SMNDC1, CCHCR1, ADA, TADA3, FRZB, PDGFA, ATF7IP, LOC100508797, PRDX1, ANP32A, CYP1A2, APOBEC3B, SMYD3, AP1S1, KDM4C, AOX1, RASGRF1, EPS15, TBC1D1, PRAF2, WIPF2, ENPP1, IFNA2, AK5, DNAH3,
MAPKBP1, IKBKB, CACNB1, TMEM230, ARID5B, ATF4, ARFIP1, MTMR1, APOE, APOBEC3A, PGM5

Down-regulated or lower (42):
- CARMIL1 (capping protein regulator and myosin 1 linker 1)
- ATXN7L1 (ataxin 7 like 1)
- TFAP2A (transcription factor AP-2 alpha)
- ACSBG1 (acyl-CoA synthetase bubblegum family member 1)
- KNG1 (kininogen 1)
- H2BC8 (H2B clustered histone 8)
- ZNF83 (zinc finger protein 83)
- CDKN2D (cyclin dependent kinase inhibitor 2D)
- KIF15 (kinesin family member 15)
- ZNF862 (zinc finger protein 862)
- CUL4B (cullin 4B)
- HNRNPL (heterogeneous nuclear ribonucleoprotein L)
- EHD3 (EH domain containing 3)
- ETS2 (ETS proto-oncogene 2, transcription factor)
- CMAS (cytidine monophosphate N-acetylneuraminic acid synthetase)
- KCNQ3 (potassium voltage-gated channel subfamily Q member 3)
- FOXG1 (forkhead box G1)
- H1-1 (H1.1 linker histone, cluster member)
- CRHR1 (corticotropin releasing hormone receptor 1)
- CREM (cAMP responsive element modulator)
- CFAP68 (cilia and flagella associated protein 68)
- ENSA (endosulfine alpha)
- ALDH1A2 (aldehyde dehydrogenase 1 family member A2)
- ATXN2L (ataxin 2 like)
- BCAT1 (branched chain amino acid transaminase 1)
- RAC2 (Rac family small GTPase 2)
- AQP1 (aquaporin 1 (Colton blood group))
- GPRASP3 (G protein-coupled receptor associated sorting protein family member 3)
- ATP9A (ATPase phospholipid transporting 9A)
- PWP1 (PWP1 homolog, endonuclein)
- COCH (cochlin)
- CDH4 (cadherin 4)
- FDFT1 (farnesyl-diphosphate farnesyltransferase 1)
- CTRB2 (chymotrypsinogen B2)
- ZNF821 (zinc finger protein 821)
- UBE3C (ubiquitin protein ligase E3C)
- ERLIN1 (ER lipid raft associated 1)
- CALU (calumenin)
- LAG3 (lymphocyte activating 3)
- CA14 (carbonic anhydrase 14)
- CLN8 (CLN8 transmembrane ER and ERGIC protein)
- CDADC1 (cytidine and dCMP deaminase domain containing 1)

Gene set: CPC005 HCC515 6H-triamcinolone diacetate-10.0
